Set: BRD-K68313733_-666_MCF7_6.0_h_10.0_um
Species: Homo sapiens
Database: Harmonizome dataset LINCS L1000 CMAP Signatures of Differentially Expressed Genes for Small Molecules
Set type: small molecule perturbation
Association: gene-small molecule associations by differential expression of gene following small molecule perturbation
Measurement: gene expression by L1000 assay

Increased expression (30):
1060P11.3 FOSL1 TXNRD1 GCLC ABCC5 NTRK2 GCLM HMOX1 ALDH3A1 SRC HSPA6 EIF5A CYP1A1 AKR1C1 GLUL ABHD4 CXCL6 HSPA1A SOWAHC COL6A2 PLA2G2A ME1 GPX2 TUBB2A TIPARP
TNPO1 SLC7A11 OLFM4 KRAS TFF3

Decreased expression (24):
- DEPTOR (DEP domain containing MTOR interacting protein)
- CDKN1C (cyclin dependent kinase inhibitor 1C)
- CRISP3 (cysteine rich secretory protein 3)
- TGFBR2 (transforming growth factor beta receptor 2)
- LRRC17 (leucine rich repeat containing 17)
- LEF1 (lymphoid enhancer binding factor 1)
- SCGB1D2 (secretoglobin family 1D member 2)
- SRPX (sushi repeat containing protein X-linked)
- SLPI (secretory leukocyte peptidase inhibitor)
- PLIN1 (perilipin 1)
- TFAP2B (transcription factor AP-2 beta)
- IGFBP7 (insulin like growth factor binding protein 7)
- SFRP4 (secreted frizzled related protein 4)
- SERINC5 (serine incorporator 5)
- TSC22D3 (TSC22 domain family member 3)
- IFITM1 (interferon induced transmembrane protein 1)
- TACSTD2 (tumor associated calcium signal transducer 2)
- IFI44L (interferon induced protein 44 like)
- TRIM22 (tripartite motif containing 22)
- LXN (latexin)
- AGR2 (anterior gradient 2, protein disulphide isomerase family member)
- BAMBI (BMP and activin membrane bound inhibitor)
- XBP1 (X-box binding protein 1)
- LEPR (leptin receptor)
